Organism: Homo sapiens
Source: Enrichr library LINCS L1000 CRISPR KO Consensus Sigs
Set type: genes differentially expressed after knockdown, knockout, mutation or overexpression of the named gene
Resource: https://maayanlab.cloud/sigcom-lincs/#/Download

Up-regulated or higher (243):
ABCA12, ABCA8, ABLIM1, ACTN1, ADAMTS5, AHCY, AKAP12, ALCAM, ALDH1A3, AMIGO2, ANK2, ANXA1, APOD, ARNT2, ASCL1, ATF3, ATIC, ATP5MC2, AZIN1, AZU1, BAMBI, BASP1, BCL2A1, BEX3, BPI,
BRINP3, BTG3, C7, CA2, CADPS2, CALML5, CAPN2, CCN2, CD40, CDC20, CDR2L, CEACAM8, CFAP20, CLC, CLEC11A, CLGN, CLIC5, COLEC11, CRISP3, CRK, CTNND1, CTSG, CXCL1, CXCL12, CXCL6,
CXCL8, DAXX, DDX3X, DEFA4, DKK1, DLG5, DNAJA3, DNAJC12, DNAJC9, EDN3, EEF1A2, EGR3, EIF3A, EIF4B, ELANE, EXOSC8, FABP4, FBL, FOXL2, GABRP, GALNT6, GAPDH, GOLGA8A, GOLM1, GRAMD1C,
GRAMD2B, GREM1, GTSE1, GULP1, HBEGF, HELLS, HMGA1, HNRNPA1, HNRNPF, HOMER1, HOXB2, HOXB7, HOXC6, HSP90AB1, HSPA2, HSPA5, HSPA8, HSPA9, HSPD1, IER5, IFRD2, IGF1, IMPDH2, INAVA, IRS2,
ISLR, ITGB3, JMJD6, KIF14, KLHL27, KLK10, KRT7, LAMP5, LCN2, LHFPL6, LRIG1, LY6D, MAFF, MAGEA3, MAGEA6, MAMLD1, MARCKS, MATN2, MCAM, MCM2, MCM4, MDK, MLH1, MLPH, MME,
MPDZ, MPHOSPH8, MPO, MRC2, MRPS16, MS4A3, MSL1, MSLN, MTA1, MTUS1, MUC4, MYBL2, MYH10, NAP1L1, NDC1, NES, NID1, NOLC1, NOP56, NPIPA1, NPIPB3, NPM1, NPTX2, NVL, NXF1,
OLFML3, PABPC4, PBX1, PCGF2, PCM1, PDE4B, PDE8B, PDGFRA, PDLIM5, PDZD2, PEG10, PEG3, PFKM, PHGDH, PI3, PIK3CD, PITX1, PLAC8, PLAT, PLAUR, PLCE1, PLK2, POPDC3, PPIF, PPRC1,
PRG2, PRKCA, PRKD1, PRKDC, PRNP, PRTN3, PTGER2, PTPRE, PTX3, RASSF2, RBM39, RBM5, RBMS1, RGCC, RGS1, RNASE2, RPL10, RRAD, RRP12, RUNX3, S100A12, S100A7, S100A9, S100P, SAMD4A,
SCGB2A1, SCGB2A2, SCUBE2, SERPINB4, SETD5, SF1, SFRP1, SLC23A2, SLC25A37, SLC43A3, SLPI, SORBS3, SRSF6, STK10, SUSD4, SYNM, TAF1D, TARP, TBX3, TCEAL2, TCEAL9, TCN1, TFAP2C, TFDP1, TFRC,
THBS1, TM4SF4, TMC5, TMCO6, TNIK, TPBG, TRIP6, TUBB2A, TUBB6, TUFM, TWIST1, VCL, VIM, WT1, WWC2, ZC3H12A, ZCCHC24, ZDHHC6

Down-regulated or lower (246):
ABHD6, ACSM5, ACTB, ADAM28, ADAMTS1, ADM, AGT, AHR, AKAP7, AKR1C1, AKR1C2, AKR1C3, ALDH2, ALDH8A1, AMACR, ANGPTL4, AP3S1, APLP2, APOBEC3G, AQP1, ARB2A, ARHGEF12, ARHGEF3, ARPC4, ASAH1,
ATP6V0E1, ATP6V0E2, ATP6V1F, ATP8A1, AUTS2, BAD, BBOX1, BCAM, BPGM, BSG, C1QB, C2, C4BPA, CA12, CACNA1A, CACNA2D2, CADM1, CAMK1, CASP2, CCN3, CCNG2, CD1E, CD244, CD84, CD9,
CD99, CDH3, CHMP6, CKB, CLEC3B, CLU, CNOT4, CNPPD1, COBLL1, COMMD3, COMMD8, COMP, COXFA4L2, CPB1, CRYL1, CRYM, CST3, CST4, CTNNB1, CTSH, CTSZ, CYBA, CYFIP2, DBI, DCLK1,
DCPH1, DDX3Y, DEPTOR, DHDDS, DSP, E2F2, EFR3A, EGFL6, EIF1AY, EIF5A, ELN, EPHB2, EREG, F2RL1, FAM162A, FBXL5, FGFR3, FKBP1B, FKBP5, FNBP1L, FOLR1, FRYL, FUCA1, FXYD2, GALNT1,
GAS7, GCLC, GLRX, GLUL, GNG10, GPNMB, GPX2, GPX3, GSTT1, HDDC2, HEBP2, HILPDA, HLA-DQA1, HLA-DQB1, HNRNPL, HOPX, HPN, IDO1, IFI30, IFI6, IFITM1, IFITM2, IGFBP5, IGFBP6, KDM5D,
KIAA0513, LGALS2, LRP2, LRRC17, MAN1A1, MAN2A1, MAP7, MN1, MPC2, MPP1, MSRB2, MXD4, NCKAP1L, NDRG1, NFIC, NLK, NOTCH3, NOX1, NPC2, NPY, NRCAM, NRN1, NUPR1, NUTF2, PAPSS1,
PAX6, PCP4, PDPK1, PERP, PHACTR2, PLA2G2A, PLAAT4, PLAGL1, PLOD2, PMEPA1, POLB, PPL, PPP1R3C, PVALB, QDPR, RAB6A, RAB8A, RBM47, RBP4, RBPMS, RBX1, RDH11, RGS17, RIDA, RIT1,
RNF128, RNF167, RNF43, RPS4Y1, RWDD1, S100A4, SCGB1A1, SELENOP, SERINC5, SERPINA3, SERPIND1, SERPING1, SFTPA2, SFTPB, SFTPC, SFTPD, SH3BGRL3, SH3BP4, SIRT3, SLA, SLC17A3, SLC25A14, SLC27A2, SLC47A1, SMYD3,
SNX10, SNX11, SPINK2, SPTSSA, SRD5A1, SSBP2, ST18, STC1, STC2, STK38L, STK39, SUV39H1, SV2B, SYNGR3, TATDN2, TAX1BP3, TES, TFF3, TGFBI, THOC7, TLR2, TMEM14A, TMEM158, TMEM176A, TMEM176B,
TMEM70, TMT1A, TNFRSF11B, TNFRSF12A, TPD52L1, TPSAB1, TPSB2, TRAPPC3, TTR, TXNIP, USP7, VSIG4, VSNL1, WASL, WDR91, WFDC2, YWHAH, ZBTB16, ZIC1, ZNF124, ZNF226

Set: SOX10
